TLE1
Homo sapiens, Harmonizome dataset CM4AI KOLF21J CRISPRi Gene Perturbation Atlas

transducin-like enhancer of split 1 (E(sp1) homolog, Drosophila).  (NCBI Entrez Gene Database, 7088)

Set type: gene perturbation
Association: gene-gene perturbation associations by differential expression of gene A following perturbation of gene B
Measurement: gene expression by RNA-seq

Increased expression (268):
HEATR9, CIITA, CROT, NUGGC, KCNMB1, NRROS, THRSP, TMEM217, KCNE1, MEIKIN, FOXJ1, SPINK14, ASB14, XCL1, BATF, IL22RA1, PRELP, CELA3B, MBLAC1, TMEM151A, GLYAT, UNC13C, CYP4A11, UCP3, CD300A,
SIGLEC5, MUC22, GRIN2C, PRDM13, LKAAEAR1, DCST1, VPREB3, ASCL5, VWC2L, ANGPTL5, ANGPTL7, PF4V1, NELL1, ADRA1B, TMPRSS15, C16orf54, ABRA, NFE2, BMP5, MYO1G, HMX1, CHRNB4, TNFSF9, RPH3A, SERTM1,
FAM9C, FAM9B, ACRBP, TWIST1, MAPK8IP2, MS4A4E, COXFA4L3, C9orf43, TAF9B, MUSTN1, SMPX, LY6K, GCSAM, SDR16C5, ARMC12, ARHGAP15, CELA2A, ATP2B3, STMN4, DUSP8, SIM1, CATSPERH, OR9H1, SPMIP10, NOTCH2NLB,
H2BK1, TMEM238L, CBY2, DIPK1C, GASK1B, GBP4, GPR33, SLC12A3, INSRR, RUNX3, LGALS7B, CLDN5, CCIN, OAS1, OR2A5, LOC390937, PDILT, SIX2, MYO7A, FAM167B, ADAMTS9, AMBP, BBS9, IL31RA, MIA,
CDK1, SCRT1, GOLGA7B, C10orf67, ULBP3, ULBP2, CATSPERD, CD79B, GOLGA6L4, C3orf80, VWA5B2, IRGM, RNF112, MAPT, CLDN34, CDC20B, UBQLNL, DQX1, BTNL2, BTNL9, VSTM1, ACE2, PRPH2, EBF3, DMRT1,
TMEM132D, TPPP3, SLC17A8, CRYBA1, ABCG8, TAF7L, PDZRN4, SERINC4, APBB1IP, C2CD4D, TTC9B, SLC6A13, TREH, CCDC27, HSD17B2, CALHM2, OLFML1, PCDH19, COX7B2, CCDC185, GLOD5, EMX2, BPIFB1, WFDC8, NUPR1,
TMEM31, TSKS, TTC24, AQP1, RNF222, NPAS4, POTEJ, SLITRK1, EPX, SLC24A2, SLC17A3, STRC, BSPH1, FOXS1, PIK3R6, CACNA2D4, OR52N4, CD8A, ITPKA, APOL4, CSF3R, CLEC18B, GBA3, HS3ST6, C11orf42,
LRRC25, RPA4, CSF1R, SLC38A8, PRTN3, SERPIND1, ANKRD62, TCF21, RAB3IL1, FAM151A, OR13A1, ADCY4, RUFY4, CALML6, BHMT, TFAP2B, CACNA1G, FAM50B, ABI3BP, KRTAP13-4, KYAT3, KIAA0825, ODC1, RAB4B, TZMP1,
ATR, FBXL20, ANGEL1, ICOSLG, FN1, ZNF280B, LRRN1, YIF1B, ALS2CL, AP5S1, IL17D, PCDHA7, SNX31, CCDC3, FHIT, CERS1, DAZL, TSPAN13, ZNF154, TTC27, CPSF3, WDR54, ZFHX4, IGFBP6, MOCS1,
NECTIN3, RBM43, ESYT1, UCMA, RTN4IP1, ANKMY2, DPEP3, ZNF675, MYLK3, NSUN4, NOB1, CSNK1G1, PRRG4, TNNI3K, PLAC8, AOAH, SFRP5, GNB5, PRIM2, RNASEK, ANK3, ORC4, IGSF1, PNPLA3, C12orf60,
COX14, C1QTNF12, SPTBN1, ZNF114, NPIPB6, ZNF624, H2BC13, CACNA1H, SHISAL2B, IRAG1, EIF4H, ZNF836, TMTC1, C15orf40, CYP2U1, KCTD13, PXDNL, CCR5AS

Decreased expression (126):
- ST8SIA4 (ST8 alpha-N-acetyl-neuraminide alpha-2,8-sialyltransferase 4)
- COL28A1 (collagen type XXVIII alpha 1 chain)
- DUSP26 (dual specificity phosphatase 26)
- DUSP28 (dual specificity phosphatase 28)
- GUCA1B (guanylate cyclase activator 1B)
- KBTBD12 (kelch repeat and BTB domain containing 12)
- LRTM3 (leucine rich repeat transmembrane protein 3)
- PCDHA5 (protocadherin alpha 5)
- PCDHB16 (protocadherin beta 16)
- KLRB1 (killer cell lectin like receptor B1)
- TCF24 (transcription factor 24)
- TOX2 (TOX high mobility group box family member 2)
- DIABLO (diablo IAP-binding mitochondrial protein)
- LURAP1L (leucine rich adaptor protein 1 like)
- FZD6 (frizzled class receptor 6)
- RDH16 (retinol dehydrogenase 16)
- ADAT3 (adenosine deaminase tRNA specific 3)
- SGK2 (serum/glucocorticoid regulated kinase 2)
- ZNF396 (zinc finger protein 396)
- GABRA1 (gamma-aminobutyric acid type A receptor subunit alpha1)
- MUC5B (mucin 5B, oligomeric mucus/gel-forming)
- TMEM86B (transmembrane protein 86B)
- KCNJ13 (potassium inwardly rectifying channel subfamily J member 13)
- MT1H (metallothionein 1H)
- BTK (Bruton tyrosine kinase)
- C5AR2 (complement C5a receptor 2)
- TMED6 (transmembrane p24 trafficking protein 6)
- TRIM58 (tripartite motif containing 58)
- LSMEM1 (leucine rich single-pass membrane protein 1)
- CNTN2 (contactin 2)
- FERMT3 (FERM domain containing kindlin 3)
- GUCY1B1 (guanylate cyclase 1 soluble subunit beta 1)
- ADRA2B (adrenoceptor alpha 2B)
- OR52N2 (olfactory receptor family 52 subfamily N member 2)
- CPLANE2 (ciliogenesis and planar polarity effector complex subunit 2)
- PARVG (parvin gamma)
- LRRC3 (leucine rich repeat containing 3)
- BCO1 (beta-carotene oxygenase 1)
- TM4SF19 (transmembrane 4 L six family member 19)
- H4C13 (H4 clustered histone 13)
- TMEM106C (transmembrane protein 106C)
- SLFN5 (schlafen family member 5)
- PDZK1 (PDZ domain containing 1)
- RNF103 (ring finger protein 103)
- HSD11B1L (hydroxysteroid 11-beta dehydrogenase 1 like)
- PSMG3 (proteasome assembly chaperone 3)
- RUNDC3B (RUN domain containing 3B)
- ILF3 (interleukin enhancer binding factor 3)
- EPCAM (epithelial cell adhesion molecule)
- TGFB1I1 (transforming growth factor beta 1 induced transcript 1)
- APBB2 (amyloid beta precursor protein binding family B member 2)
- DPPA5 (developmental pluripotency associated 5)
- SNTG1 (syntrophin gamma 1)
- PRKCZ (protein kinase C zeta)
- DIAPH1 (diaphanous related formin 1)
- FAM168B (family with sequence similarity 168 member B)
- MPP7 (MAGUK p55 scaffold protein 7)
- GABRQ (gamma-aminobutyric acid type A receptor subunit theta)
- CRELD1 (CRELD disulfide isomerase 1)
- TLK1 (tousled like kinase 1)
- FCSK (fucose kinase)
- COL11A2 (collagen type XI alpha 2 chain)
- PTPRZ1 (protein tyrosine phosphatase receptor type Z1)
- UFSP2 (UFM1 specific peptidase 2)
- NFIC (nuclear factor I C)
- ZFP62 (ZFP62 zinc finger protein)
- CDCA3 (cell division cycle associated 3)
- BEX1 (brain expressed X-linked 1)
- CNOT6 (CCR4-NOT transcription complex subunit 6)
- MTPN (myotrophin)
- SDE2 (spliceosome associated SDE2)
- ARHGEF26 (Rho guanine nucleotide exchange factor 26)
- PDE2A (phosphodiesterase 2A)
- XXYLT1 (xyloside xylosyltransferase 1)
- SLC5A10 (solute carrier family 5 member 10)
- DIMT1 (DIM1 rRNA methyltransferase and ribosome maturation factor)
- AP1M1 (adaptor related protein complex 1 subunit mu 1)
- GAR1 (GAR1 ribonucleoprotein)
- JAKMIP1 (janus kinase and microtubule interacting protein 1)
- JHY (junctional cadherin complex regulator)
- CCDC184 (coiled-coil domain containing 184)
- ZCWPW1 (zinc finger CW-type and PWWP domain containing 1)
- ITPR1 (inositol 1,4,5-trisphosphate receptor type 1)
- GEMIN7 (gem nuclear organelle associated protein 7)
- CITED2 (Cbp/p300 interacting transactivator with ED-rich tail 2)
- CRYM (crystallin mu)
- RUFY3 (RUN and FYVE domain containing 3)
- ZNF25 (zinc finger protein 25)
- FOXL2 (forkhead box L2)
- ERV3-1 (endogenous retrovirus group 3 member 1, envelope)
- TMEM102 (transmembrane protein 102)
- NAT9 (N-acetyltransferase 9)
- TECR (trans-2,3-enoyl-CoA reductase)
- VPS4A (vacuolar protein sorting 4 homolog A)
- ST8SIA3 (ST8 alpha-N-acetyl-neuraminide alpha-2,8-sialyltransferase 3)
- RDH12 (retinol dehydrogenase 12)
- ZNF655 (zinc finger protein 655)
- TLE1 (TLE family member 1, transcriptional corepressor)
- CDC25A (cell division cycle 25A)
- DCBLD1 (discoidin, CUB and LCCL domain containing 1)
- CNP (2',3'-cyclic nucleotide 3' phosphodiesterase)
- CRTC3 (CREB regulated transcription coactivator 3)
- NCAM2 (neural cell adhesion molecule 2)
- KRAS (KRas proto-oncogene, GTPase)
- ELOVL6 (ELOVL fatty acid elongase 6)
- ST8SIA5 (ST8 alpha-N-acetyl-neuraminide alpha-2,8-sialyltransferase 5)
- ILF2 (interleukin enhancer binding factor 2)
- DAPK2 (death associated protein kinase 2)
- PABPC1 (poly(A) binding protein cytoplasmic 1)
- STK11 (serine/threonine kinase 11)
- UBTD2 (ubiquitin domain containing 2)
- GSDMD (gasdermin D)
- CCNE2 (cyclin E2)
- NUP85 (nucleoporin 85)
- SIMC1 (SUMO interacting motifs containing 1)
- L1TD1 (LINE1 type transposase domain containing 1)
- SLC25A35 (solute carrier family 25 member 35)
- GUCD1 (guanylyl cyclase domain containing 1)
- KMT5B (lysine methyltransferase 5B)
- MIX23 (mitochondrial matrix import factor 23)
- KIF20B (kinesin family member 20B)
- SLC17A9 (solute carrier family 17 member 9)
- ZCCHC18 (zinc finger CCHC-type containing 18)
- IGF2BP1 (insulin like growth factor 2 mRNA binding protein 1)
- NABP2 (nucleic acid binding protein 2)
- TXNL4B (thioredoxin like 4B)
